# Lxr Neutrophil Cis-Repression Efflux GSE109997 2

Organism: Mus musculus
Source: Enrichr library RNAseq Automatic GEO Signatures Mouse
Set type: genes differentially expressed between conditions of a GEO RNA-seq study

Up-regulated or higher (250):
C9orf72, Nfkbiz, Acp2, Syk, Etv3, Mcoln2, Marcksl1, Mllt6, Jund, Cpd, Nfkb1, Pip5k1a, Msr1, Cdc42ep2, Traf1, Tnip3, Dse, Hivep3, Hspa1b, Arhgef3, Tlr1, H2-Q4, Mapkapk2, Aebp2, Itga5,
Stx11, Skil, Osgin2, Klf3, Ccl5, Slfn2, Ccdc88b, Rab10, Plek, Spi1, Icam1, Ampd3, Pik3r5, Lmo4, Tasl2, Jag1, Septin11, Slamf7, Tnf, Lcp2, Phldb1, Slc7a11, Rab12, Nfe2l2, Eif1a,
Susd6, Gas7, Gch1, Sowahc, Spryd7, Tpm4, Ehd1, Abracl, Txnrd1, Cdkn1a, Rrs1, Ptpn12, Cxcl1, Rab11fip1, Sertad2, Cebpb, Zfp263, Abhd17c, Tes, Ccl3, Ccrl2, Trps1, Hck, Ddhd1, Slc31a2,
Dennd4a, Nr1h3, Cyria, Sdc4, Tank, Fam177a, Ctsc, Ell2, Rab20, Ifngr1, Tnfrsf1b, Gpr85, Sav1, Slc25a37, Peli1, Cybb, Ikbke, Slc15a3, Kpna3, Slc2a1, Sod2, Srebf1, Irf1, Nrp2, Spred1,
Hivep2, Tgm2, Stk40, Mmd, Fas, Tshz1, Pik3cb, Ccl9, Btg1, Dram1, St3gal1, Tlr2, Fnbp1l, Bcl10, Nfkbia, Gramd1a, Cd14, Abi1, Prdm1, Clec5a, Map2k3, Clic4, Filip1l, Ets2, Rapgef2,
Psd, Cxcl16, Ifrd1, Acsl4, Tnfaip3, Snx20, Pstpip2, Cxcl2, Lacc1, Bcl2a1b, Stip1, Abca1, Plpp3, Relb, Trib1, Ralgds, Klhl25, Rassf4, Baz1a, Rasgef1b, Tfec, Gpr132, Ripk2, Rbpj, Rhbdf2,
Dcbld2, Rap2b, Nampt, Cln5, Zswim4, Ccdc50, Scd2, Ppp4r2, Fzd1, Bcl2l1, Bcor, Ccdc71l, Nck1, Tnip1, Itgal, Hivep1, Klf6, Plagl2, Sgms1, Rcsd1, Marcks, Ankrd33b, Rnd3, Nfkb2, Acod1,
Slc16a10, Zc3h12a, Zc3h12c, Snx18, Dyrk2, Rnf19a, RP24-560O24.2, Mapk6, Cd83, Zfp800, Sh3bp4, Kctd12, Herpud1, Fam20c, Fbrs, Icosl, Jak2, Myd88, Rela, Mtmr14, Rnf19b, Slc2a6, Orai2, Dusp16, Gbp2,
Bcl2a1d, Bcl3, Birc3, Prdx5, Malt1, Ube2f, Akna, Foxp4, Ptprj, Swap70, Spata13, Nlrp3, Jarid2, Maff, Ikzf1, Jdp2, Clec4e, Casp4, Mtdh, Samsn1, Trim13, Dusp4, Pim1, Gadd45b, Pde4b,
Slc4a7, Mefv, Igsf6, Klf7, Tnfaip2, Arl5c, Hspa1a, Gsap, Cebpd, Ccl4, Nfkbie, Irak2, Pgs1, Sqstm1, Vasp, Snx10, Rnf145, Rel, Eeig2, Nfkbib, Plaur, Fchsd2, Micall2, Parp8, Cflar

Down-regulated or lower (250):
2310022A10Rik, 5031439G07Rik, 6430548M08Rik, 9930111J21Rik2, Aatk, AC149090.1, Adamts10, Adcy7, Ago4, AI467606, Akap10, Angptl2, Aph1c, Apobec1, Arhgap19, Arhgap25, Arhgap39, Arhgap45, Arl11, Arrdc3, Atf3, Atosa, Atp13a2, AW549877, B3gnt8,
Bach1, Bbc3, BC005537, Bhlhe40, Bltp3a, Bmf, Bsn, Casp2, Casp9, Ccsap, Cd200r1, Cd300lb, Cdk18, Cdk20, Cebpa, Cep170, Cep250, Cerk, Chst12, Cipc, Cln8, Cnr2, Cpeb2, Cpt1a, Crebrf,
Creg2, Ctdsp2, Cxcr4, Cyth4, Dbp, Ddi2, Dennd4c, Dgkz, Dna2, Dnmbp, Dnmt1, Dnmt3a, Enc1, Engase, Epb41l1, Ercc6, Erp29, Fam117a, Fam78a, Fblim1, Fbxl20, Fbxo21, Fbxo31, Fgd4, Fgd6,
Fhip1b, Flcn, Flvcr1, Fnip2, Fos, Foxo3, Gan, Gask1b, Gcnt1, Gm10521, Gnpda1, Gpr146, Gpr157, Gyg1, Hdac5, Helb, Hhex, Ier5l, Iffo2, Il6ra, Il6st, Inpp5d, Ints6l, Irf2bpl, Irf8,
Itpripl1, Jmy, Jun, Kcnj2, Kdm2b, Kif21b, Klc4, Klf9, Klhl21, Klhl24, Kmt5c, Knop1, Ldlrap1, Lfng, Lhfpl2, Lmo2, Lonrf3, Lpar5, Lpar6, Lpin1, Lratd2, Lyl1, Mafb, Map3k1, Map3k9,
Mast3, Mfsd12, Mknk2, Mnt, Mxd4, Nbeal2, Nbr1, Nceh1, Nek6, Nfam1, Nfatc2, Nlrp1b, Tec, Numa1, Osbpl11, P2rx7, P2ry1, Pacc1, Pacs2, Pcyt1a, Pdcd4, Pdp1, Pdxk, Per1, Plekhg3,
Plekhm1, Plekhm2, Plekho1, Plin2, Pparg, Ppfia4, Prmt2ip, Prr12, Prune1, Ptpn22, Rab11fip5, Rab3il1, Rab40c, Rab7b, Rap2a, Rasa3, Rasgrp3, Rassf2, Rassf3, Rassf5, Rcan3, Rere, Rgl2, Rgs14, Rgs2,
Rnasel, Rnf144b, Rsrp1, Rubcn, S1pr2, Samd1, Samd8, Sash3, Sec22c, Sesn1, Setdb1, Sgsh, Sh2d3c, Ski, Slc12a9, Slc25a45, Slc26a11, Slc29a3, Slc30a1, Slc36a1, Slc37a2, Slc38a12, Slc39a10, Slc40a1, Slc43a2,
Slc45a4, Slc60a2b, Snx24, Snx30, Snx33, Soat1, Speg, St8sia4, Stard8, Stard9, Steap3, Susd3, Tbc1d14, Tbc1d2, Tbl1xr1, Tef, Tet3, Themis2, Tifab, Tmem126b, Tmem140, Tmem273, Tnfaip8l2, Tnrc18, Tnrc6b,
Tpcn1, Trim25, Trim65, Trp53inp1, Tsc22d3, Ttyh2, Tut4, Txnip, Vgll4, Vps18, Vps39, Wdr81, Wipf1, Ypel2, Zc3h12d, Zfand2a, Zfp36l1, Zfp36l2, Zfp395, Zfp652, Zfp704, Zfp710, Zfyve28, Zmym6, Zmynd8

Study: GSE109997
